Gene list: deferoxamine-3936
Species: Homo sapiens
Database: Harmonizome dataset CMAP Signatures of Differentially Expressed Genes for Small Molecules
Set type: small molecule perturbation
Association: gene-small molecule associations by differential expression of gene following small molecule perturbation
Measurement: gene expression by microarray

Increased expression (99):
AP3B2, ANKRD12, SUGP1, TBCD, ASIC2, N4BP2L2-IT2, CD1A, TMOD1, MEF2D, MTHFR, DUSP21, ETV7, BRF1, MBD2, STUM, CD70, MYH14, PROZ, CCN3, CHST4, AKAP13, CROCCP3, MOGAT2, ARHGEF38, TOX,
DDR1-DT, ADORA1, PMCH, SSTR5, ITIH5, BRS3, HYAL3, APOBEC3G, LIME1, MIER2, TCF20, SH2D3A, PLA2G2A, ANKH, NR6A1, ACSM3, SQSTM1, SPAG8, RASA3, RUNX1, OPRPN, SIT1, ANKRD55, DCAF1, DYNC1LI2,
NDUFB7, RPAIN, CDC25C, SNRNP200, THAP3, TRAPPC9, TPSAB1, MAB21L2, PDIA2, CLEC1A, WNT6, PRELP, INHBE, SCUBE3, FGF18, RAP1GAP, FGFBP1, SPTBN4, SAYSD1, CYP26B1, APOE, SLAMF8, RIC3, BMP1, CLEC7A,
RPS6KA6, COL11A1, VCAN, ATP11A, PDE6B, PRDM14, BMP6, IL11, LMO3, MAGEA5P, ICOSLG, CD300C, DCT, SLC45A2, KLHDC8A, SFTPB, ADAM12, TAC3, KDM5B, VDR, FASLG, PURA, ZNF76, PMS2P3

Decreased expression (99):
A2M, ACSL5, AHSP, AMPD1, APLP1, ARID3B, ATOSB, ATP6V0A4, BAHCC1, BATF, BET1L, BRINP2, C19orf73, C1QB, CAPN15, CARTPT, CCDC71, CD302, CDON, CHST10, CLBA1, CLCN2, CLCN6, CLEC4E, CRIP1,
CSF1R, CTC1, DNMT3A, DRC9, DUSP13B, EDN1, EEF2KMT, EMSY, ERN2, FAM110B, FBXW4P1, FLJ22184, FRS2, GNG7, GPATCH2L, HCFC1, HDAC11, HOXC11, HTR1E, IFI35, INO80D, KANSL1L, KIAA0319L, KIF5A, KLHL25,
KRT15, MAPKBP1, MMP3, MRPL41, MUL1, NDE1, NECTIN3, NME5, OTUB2, PDK2, PLA2G4C, PLEKHA6, PMCHL1, PRF1, PYHIN1, QPCT, QPCTL, RAB3D, RAB40C, RGS2, ROM1, SAG, SATB2, SEMA6D, SERPINB8,
SERPINI1, SLC12A6, SLC2A9, SLC8B1, SP1, SPAG4, TFF2, TINF2, TM4SF4, TMCC2, TMEM53, UPK2, USB1, VIPR1, WDR62, XYLT1, XYLT2, ZNF37BP, ZNF446, ZNF506, ZNF701, ZNF747, ZNF750, ZSWIM1
